CYFLUTHRIN 104926 human GSE5023 sample 3572
Homo sapiens, Enrichr library Drug Perturbations from GEO

Study: GSE5023
Set type: genes differentially expressed after treatment with a drug or compound
Resource: http://www.ncbi.nlm.nih.gov/geo/

Up-regulated or higher (364):
ACADVL, ACTN1, ADAR, ADGRG1, ALDH2, ALDH3A2, ALDOA, AMZ2, ANP32B, ANXA1, ANXA6, APEX1, ARPC2, ATP1B2, ATP1B3, ATP5F1B, ATP5MC2, ATP5MC3, ATP5ME, ATP5MJ, ATP5MK, ATP5PD, ATP5PF, ATP6AP1, ATP6V0E2,
BAALC, BASP1, BEX3, BSCL2, BTF3, C12orf57, C19orf53, CALM1, CAMK2N1, CAMLG, CAPNS1, CCND2, CCT2, CD74, CD99, CDIPT, CDK4, CDO1, CEBPD, CFL1, CIAO2B, CKB, CLIC1, CLSTN1, CLU,
COLEC12, COX6C, COX7C, COX8A, CRYAB, CSDE1, CSNK2B, CSTB, CTXN1, CUTA, CXXC5, CYB5R3, DACT2, DBI, DCTN3, DDX1, DIPK1C, DNER, DOK5, DYNC1LI2, DYNLT1, ECI2, EEF1B2, EEF1G, EEF2,
EIF1, EIF3CL, EIF3D, EIF3E, EIF3H, EIF3L, EIF4H, ELN, EMC10, ENO2, EPDR1, EPHX1, ERH, FABP5, FAU, FBL, FBLN5, FEZ1, FLNA, FLOT1, FOLR1, FTH1, FTL, FXYD6, GABARAP,
GABARAPL2, GALNT15, GALNT17, GARS1, GFAP, GINM1, GLO1, GNAI2, GNAS, GNB1, GNG5, GRINA, GSTP1, H3P6, HINT1, HK1, HLA-B, HLA-C, HLA-DMA, HLA-DPA1, HLA-DQA1, HLA-DRA, HLA-DRB1, HLA-DRB5, HNRNPA3,
HSP90AA1, HSPB1, HSPE1, HTRA1, ID1, ID2, IFITM2, IQGAP1, ISG15, ITM2C, JUND, KPNA3, LAMB2, LAMP1, LASP1, LDHA, LDHB, LGALS1, LGALS3, LHX2, LINC00520, LOC100505937, LPCAT1, LTAP1, LTF,
MAGED1, MAOB, MAP4, MAP7D1, MAPRE1, MARCKSL1, MED15, MIF, MLC1, MLEC, MLLT11, MMGT1, MRFAP1, MT-ATP6, MT-CO1, MT-CO3, MT-ND2, MYH9, MYL6B, NACA, NAE1, NBPF20, NDRG4, NDUFA1, NDUFA12,
NDUFA13, NDUFAB1, NDUFB5, NDUFB9, NDUFC1, NDUFS2, NDUFS3, NDUFS5, NES, NFKBIA, NGRN, NME1, NONO, NOP10, NOP53, NR2E1, NR2F1, NSA2, OAZ1, OST4, OXA1L, PABPC1, PABPC3, PARK7, PDHB,
PDPN, PEA15, PEBP1, PFDN5, PFKFB3, PFKM, PFN1, PGAM1, PHB2, PLAAT4, PLCD1, PLTP, PNRC1, POLR2G, POLR2J, PPIA, PRDX1, PRDX5, PRPH, PSAP, PSMA6, PSMB5, PSMC5, PSRC1, PTMAP5,
PTPRO, PTTG1, RAB31, RAB5C, RAB9A, RACK1, RAN, RBM4, RBX1, RHOA, RPL10, RPL11, RPL12, RPL13, RPL13A, RPL13AP6, RPL14, RPL17, RPL19, RPL21, RPL22, RPL23, RPL23A, RPL24, RPL27,
RPL3, RPL30, RPL32, RPL34, RPL35, RPL35A, RPL36A, RPL37, RPL39, RPL4, RPL41, RPL5, RPL6, RPL7A, RPL7L1, RPL8, RPL9, RPLP0, RPLP1, RPLP2, RPN2, RPS12, RPS13, RPS15, RPS15A,
RPS17, RPS20, RPS23, RPS24, RPS25, RPS26, RPS27A, RPS28, RPS29, RPS3, RPS4X, RPS6, RPS7, RPS8, RPS9, RPSA, RRAGA, RRAGD, RTL8C, S100A10, S100A6, SAT1, SCRN1, SEC13, SEC61B,
SELENON, SEM1, SEPTIN3, SERPINA3, SF3B5, SFRP4, SH3BGRL, SHISA5, SLC1A3, SLC25A3, SLC25A5, SLC25A6, SLC47A2, SLCO1C1, SLIRP, SNHG6, SNRPG, SOD1, SPATA24, SRI, SRP14, SRRM2, STAT3, SUMO2, TAGLN,
TAGLN2, TBCA, TCEAL4, TGFB1I1, TIMP2, TKT, TM9SF2, TMA7, TMBIM6, TMEM258, TOMM7, TPI1, TRMT112, TUBA1B, TUBA1C, TUBB, TUBB2A, TUBB3, TUBB4B, TUBB6, TXNDC12, UBA1, UBA52, UBB, UBC,
UBE2S, UQCRC1, UQCRFS1, UQCRQ, USP11, VANGL2, VAT1, VAT1L, VBP1, XIST, YBX1, YWHAB, ZFAS1, ZNF106

Down-regulated or lower (236):
SUMF1, CD164, AGPAT5, CPE, UBA2, DCBLD2, ABCD3, SF3B1, ATRAID, LIMA1, APP, FTH1P5, COL1A2, GJA1, HACD3, ADAMTS16, TMEFF1, SPOCK1, RAB1A, IFI44L, IFITM3, SHOC2, CXCL14, VCAN, MARCHF6,
LHFPL6, SLC38A2, PAXBP1, LIPG, CD63, TIMP1, ARRDC4, HERC2P9, DMTF1, ZRANB2, PI15, EFNB2, ID4, RPS4Y1, FSTL1, ADAM9, IFIT1, TOP2B, GOLGA8B, MTCH1, NRCAM, CBX3, MYL12A, COL4A5, ZNF711,
LRRC8A, SRSF11, PTTG1IP, MAP1B, FNBP1L, WDR82, NCKAP1, CRISPLD1, FN1, CCN2, NORAD, AMOTL2, DLX2, NBPF10, TWSG1, RNASEK, RPL38, TMEM123, PDCD10, VCAM1, HEATR5A, LOC100507328, COL11A1, ZFAND6, PON2,
ADAM10, MN1, CD47, FOXG1, ITM2B, EEF1A1, SNHG14, DLEU2, A2M, ZSWIM6, SULF2, F3, HMGN2, MORF4L2, MT1X, SOX11, SHTN1, HNRNPK, CRIM1, USP32P2, GOLGA8A, RGPD4, NBPF11, GPM6B, HSPA13,
ZNRF3, LRRC25, IRF2BPL, HSPA5, SLC12A7, LOC100506748, KRT33A, PAN3, TCERG1, TMX1, ZDHHC7, RSRP1, CCN1, LTBP2, PKD2, NIBAN1, ITGB8, EEF1A1P9, TMSB4X, CDH2, LBR, MYH10, SEC24B, COLCA1, SACS,
CCL2, LIMCH1, LOC284219, LOC728825, PDP1, COL4A1, DPM1, UHRF2, USP9Y, RPS2, FBN2, THBS1, ARGLU1, B2M, TCEAL9, SUCO, ANXA2P2, MMP2, DCAF6, VPS52, MT-ND4, TUBA1A, DEK, CFI, ADNP,
COL1A1, ABCA1, ACTG1, NEAT1, SPARC, MT1HL1, NPTN, RNF145, PEG10, HLA-A, MIR9-2HG, HMGN1, PRNP, IGFBP2, PODXL, DPYSL2, GLIPR1, EXTL2, SCHIP1, SLC71A2, NBPF15, GTF2IP1, NCAN, GMNN, OSTC,
LAPTM4A, SARAF, OPHN1, ASAH1, PRDX6, CALD1, LOC100510649, IGFBP7, RTN4, TIA1, MT-ND6, UBP1, COX7A2, SLC5A3, NECTIN3, HP1BP3, COPB1, RPL26, RNF128, HIF1A, ENC1, PTPRZ1, OTX2, SLC16A9, PCDH8,
VKORC1, SLC35B2, RCN2, CNEP1R1, HNRNPA2B1, TMEM184B, HNRNPH1, FZD5, OR7E104P, TMSB10, CNIH1, SET, CNN3, ITGAV, DDX5, REEP3, ABHD3, KDM2B, QKI, GOLGA8H, RACGAP1, FAT1, MT-ND3, KTN1, CHKB,
EMP1, FZD3, GOLGA6L5P, SLC35F1, ATP1B1, SMS, PROS1, SPARCL1, PAM, DKK3, MEG8
